Organism: Homo sapiens
Source: Harmonizome dataset Tahoe Therapeutics Tahoe 100M Perturbation Atlas
Set type: drug perturbation
Association: gene-drug perturbation associations by differential expression of gene following drug perturbation
Measurement: gene expression by RNA-seq

Increased expression (100):
- RAD51B (RAD51 paralog B)
- GRAMD1B (GRAM domain containing 1B)
- TRIO (trio Rho guanine nucleotide exchange factor)
- ERRFI1 (ERBB receptor feedback inhibitor 1)
- ITPR2 (inositol 1,4,5-trisphosphate receptor type 2)
- PDE4D (phosphodiesterase 4D)
- EXOC4 (exocyst complex component 4)
- SMAD3 (SMAD family member 3)
- KPNA4 (karyopherin subunit alpha 4)
- IMMP2L (inner mitochondrial membrane peptidase subunit 2)
- THSD4 (thrombospondin type 1 domain containing 4)
- KTN1 (kinectin 1)
- AKAP12 (A-kinase anchoring protein 12)
- ANO6 (anoctamin 6)
- KCNMA1 (potassium calcium-activated channel subfamily M alpha 1)
- TPM3 (tropomyosin 3)
- GBE1 (1,4-alpha-glucan branching enzyme 1)
- AGAP1 (ArfGAP with GTPase domain, ankyrin repeat and PH domain 1)
- MYH9 (myosin heavy chain 9)
- PRKCE (protein kinase C epsilon)
- SYNE2 (spectrin repeat containing nuclear envelope protein 2)
- PRRC2A (proline rich coiled-coil 2A)
- SHB (SH2 domain containing adaptor protein B)
- DOCK5 (dedicator of cytokinesis 5)
- GOLGB1 (golgin B1)
- ADAR (adenosine deaminase RNA specific)
- EGFR (epidermal growth factor receptor)
- SEMA3C (semaphorin 3C)
- MCL1 (MCL1 apoptosis regulator, BCL2 family member)
- SNRNP200 (small nuclear ribonucleoprotein U5 subunit 200)
- WWOX (WW domain containing oxidoreductase)
- ZNF638 (zinc finger protein 638)
- ATXN1 (ataxin 1)
- TANC2 (tetratricopeptide repeat, ankyrin repeat and coiled-coil containing 2)
- ZBTB20 (zinc finger and BTB domain containing 20)
- AFF3 (ALF transcription elongation factor 3)
- KDM2A (lysine demethylase 2A)
- RNF213 (ring finger protein 213)
- PDE10A (phosphodiesterase 10A)
- HIVEP2 (HIVEP zinc finger 2)
- TAS2R14 (taste 2 receptor member 14)
- SIPA1L1 (signal induced proliferation associated 1 like 1)
- ATP11A (ATPase phospholipid transporting 11A)
- SRGAP1 (SLIT-ROBO Rho GTPase activating protein 1)
- HSPA8 (heat shock protein family A (Hsp70) member 8)
- ANKRD36 (ankyrin repeat domain 36)
- CMIP (c-Maf inducing protein)
- SUPT6H (SPT6 homolog, histone chaperone and transcription elongation factor)
- R3HDM2 (R3H domain containing 2)
- PFKFB3 (6-phosphofructo-2-kinase/fructose-2,6-biphosphatase 3)
- ERC1 (ELKS/RAB6-interacting/CAST family member 1)
- PTPRN2 (protein tyrosine phosphatase receptor type N2)
- EPAS1 (endothelial PAS domain protein 1)
- TBC1D5 (TBC1 domain family member 5)
- PLEC (plectin)
- CRIM1 (cysteine rich transmembrane BMP regulator 1)
- BABAM2 (BRISC and BRCA1 A complex member 2)
- KMT2D (lysine methyltransferase 2D)
- MARCHF4 (membrane associated ring-CH-type finger 4)
- IGF2BP3 (insulin like growth factor 2 mRNA binding protein 3)
- KDM4B (lysine demethylase 4B)
- RERE (arginine-glutamic acid dipeptide repeats)
- CAMKMT (calmodulin-lysine N-methyltransferase)
- CCDC91 (coiled-coil domain containing 91)
- FAM168A (family with sequence similarity 168 member A)
- CSGALNACT1 (chondroitin sulfate N-acetylgalactosaminyltransferase 1)
- ACTN1 (actinin alpha 1)
- SLC4A7 (solute carrier family 4 member 7)
- EIF4G3 (eukaryotic translation initiation factor 4 gamma 3)
- TIPARP (TCDD inducible poly(ADP-ribose) polymerase)
- PRELID2 (PRELI domain containing 2)
- NOTCH2 (notch receptor 2)
- KLF7 (KLF transcription factor 7)
- EIF4B (eukaryotic translation initiation factor 4B)
- PRKDC (protein kinase, DNA-activated, catalytic subunit)
- SHANK2 (SH3 and multiple ankyrin repeat domains 2)
- AKAP9 (A-kinase anchoring protein 9)
- MBD5 (methyl-CpG binding domain protein 5)
- TCIM (transcriptional and immune response regulator)
- PCLO (piccolo presynaptic cytomatrix protein)
- NCOR2 (nuclear receptor corepressor 2)
- WDR70 (WD repeat domain 70)
- DST (dystonin)
- INTS1 (integrator complex subunit 1)
- IGF1R (insulin like growth factor 1 receptor)
- CSNK1A1 (casein kinase 1 alpha 1)
- PFKP (phosphofructokinase, platelet)
- PPP3CA (protein phosphatase 3 catalytic subunit alpha)
- SND1 (staphylococcal nuclease and tudor domain containing 1)
- MMP12 (matrix metallopeptidase 12)
- MDGA2 (MAM domain containing glycosylphosphatidylinositol anchor 2)
- FCHSD2 (FCH and double SH3 domains 2)
- EEF1A1 (eukaryotic translation elongation factor 1 alpha 1)
- KIAA1328 (KIAA1328)
- SUPT3H (SPT3 homolog, SAGA and STAGA complex component)
- PTK2 (protein tyrosine kinase 2)
- SMYD3 (SET and MYND domain containing 3)
- NBAS (NBAS subunit of NRZ tethering complex)
- NHS (NHS actin remodeling regulator)
- BNIP3L (BCL2 interacting protein 3 like)

Decreased expression (100):
- GAPDH (glyceraldehyde-3-phosphate dehydrogenase)
- TMSB10 (thymosin beta 10)
- VIM (vimentin)
- PTMA (prothymosin alpha)
- RPS21 (ribosomal protein S21)
- TPI1 (triosephosphate isomerase 1)
- RPL35A (ribosomal protein L35a)
- RPLP1 (ribosomal protein lateral stalk subunit P1)
- CALM2 (calmodulin 2)
- CCT4 (chaperonin containing TCP1 subunit 4)
- RPL23 (ribosomal protein L23)
- MYL12B (myosin light chain 12B)
- RPLP0 (ribosomal protein lateral stalk subunit P0)
- TPT1 (tumor protein, translationally-controlled 1)
- RPS24 (ribosomal protein S24)
- TFPI2 (tissue factor pathway inhibitor 2)
- YWHAB (tyrosine 3-monooxygenase/tryptophan 5-monooxygenase activation protein beta)
- HLA-B (major histocompatibility complex, class I, B)
- RPL34 (ribosomal protein L34)
- IFI6 (interferon alpha inducible protein 6)
- NAP1L1 (nucleosome assembly protein 1 like 1)
- RPL31 (ribosomal protein L31)
- RPS19 (ribosomal protein S19)
- EIF4A1 (eukaryotic translation initiation factor 4A1)
- S100A10 (S100 calcium binding protein A10)
- RPS15 (ribosomal protein S15)
- RPL12 (ribosomal protein L12)
- RPS3 (ribosomal protein S3)
- RPS8 (ribosomal protein S8)
- DNAJA1 (DnaJ heat shock protein family (Hsp40) member A1)
- RAB7A (RAB7A, member RAS oncogene family)
- RPS27A (ribosomal protein S27a)
- HSPA5 (heat shock protein family A (Hsp70) member 5)
- TM4SF1 (transmembrane 4 L six family member 1)
- CBX3 (chromobox 3)
- RPL19 (ribosomal protein L19)
- HSP90AA1 (heat shock protein 90 alpha family class A member 1)
- HSP90AB1 (heat shock protein 90 alpha family class B member 1)
- RPL11 (ribosomal protein L11)
- FTL (ferritin light chain)
- TUBA1B (tubulin alpha 1b)
- NUCKS1 (nuclear casein kinase and cyclin dependent kinase substrate 1)
- RPLP2 (ribosomal protein lateral stalk subunit P2)
- GNAS (GNAS complex locus)
- RPS29 (ribosomal protein S29)
- HSPD1 (heat shock protein family D (Hsp60) member 1)
- RPS27 (ribosomal protein S27)
- CAVIN1 (caveolae associated protein 1)
- MATR3 (matrin 3)
- RPS25 (ribosomal protein S25)
- RPL5 (ribosomal protein L5)
- CAP1 (cyclase associated actin cytoskeleton regulatory protein 1)
- RPL8 (ribosomal protein L8)
- EIF1 (eukaryotic translation initiation factor 1)
- RPL36A (ribosomal protein L36a)
- ACTG1 (actin gamma 1)
- PSMA7 (proteasome 20S subunit alpha 7)
- MT2A (metallothionein 2A)
- KDM3A (lysine demethylase 3A)
- MT1X (metallothionein 1X)
- RPL37A (ribosomal protein L37a)
- RPL38 (ribosomal protein L38)
- RPS13 (ribosomal protein S13)
- RACK1 (receptor for activated C kinase 1)
- RPL32 (ribosomal protein L32)
- PKM (pyruvate kinase M1/2)
- LDHA (lactate dehydrogenase A)
- RPS4X (ribosomal protein S4 X-linked)
- RPS10 (ribosomal protein S10)
- RPL9 (ribosomal protein L9)
- ITGB1 (integrin subunit beta 1)
- HNRNPH1 (heterogeneous nuclear ribonucleoprotein H1)
- MAP3K2 (mitogen-activated protein kinase kinase kinase 2)
- COXFA4L3 (cytochrome c oxidase associated subunit FA4L3)
- HNRNPU (heterogeneous nuclear ribonucleoprotein U)
- ARPC2 (actin related protein 2/3 complex subunit 2)
- STAU1 (staufen double-stranded RNA binding protein 1)
- GSTP1 (glutathione S-transferase pi 1)
- IER3 (immediate early response 3)
- YBX1 (Y-box binding protein 1)
- OAZ1 (ornithine decarboxylase antizyme 1)
- TAGLN2 (transgelin 2)
- PNRC1 (proline rich nuclear receptor coactivator 1)
- NIPBL (NIPBL cohesin loading factor)
- RPS14 (ribosomal protein S14)
- RPS23 (ribosomal protein S23)
- HMGA1 (high mobility group AT-hook 1)
- H3-3B (H3.3 histone B)
- RPL26 (ribosomal protein L26)
- LOC102724023 (glutamine amidotransferase class 1 domain containing 3B)
- SF3B2 (splicing factor 3b subunit 2)
- LDHB (lactate dehydrogenase B)
- PFN1 (profilin 1)
- MYL12A (myosin light chain 12A)
- RBM25 (RNA binding motif protein 25)
- DEK (DEK proto-oncogene)
- KRT18 (keratin 18)
- NPM1 (nucleophosmin 1)
- MARCKS (myristoylated alanine rich protein kinase C substrate)
- ACTR2 (actin related protein 2)

Set: Esmolol (hydrochloride)_NCI-H23
Esmolol (hydrochloride) perturbation in NCI-H23 cell line (Tahoe Therapeutics)
